Organism: Homo sapiens
Source: CM4AI KOLF21J CRISPRi Gene Perturbation Atlas, Harmonizome

Up-regulated genes (513):
A1CF, A4GALT, ABI3, ABI3BP, ABTB2, ACP3, ACRV1, ACSL6, ADAM28, ADAMTS14, ADCY4, ADD3, ADGRB1, ADHFE1, AGAP9, AGBL2, AHR, AHRR, AKR1D1, AKR1E2, ALG1L2, ALKBH7, ALX1, AMIGO2, ANGPT1,
ANGPTL7, ANKHD1, ANKMY2, ANKRD61, ANKZF1, AP4B1, APBB1, APBB1IP, APBB3, APCDD1L, APOL3, ARAP2, ARC, ARHGAP15, ARHGEF33, ARMC6, ARRB1, ARRDC3, ARRDC4, ARSD, ASB2, ASNS, ATAT1, ATP13A1, ATP5MGL,
AZIN2, B3GNT3, BAAT, BBOF1, BCHE, BCL6B, BMP2, BMP6, BSN, BST1, BTBD10, BTBD6, BTN2A1, C10orf90, C11orf52, C11orf71, C17orf78, C19orf47, C1orf162, C1orf210, C22orf23, C2orf76, C2orf80, C5, C7orf57,
CAD, CALCRL, CAMK1, CARF, CASP10, CATSPERB, CAV2, CCDC159, CCDC33, CCDC63, CCL5, CD8A, CDC37, CDH6, CDHR1, CDHR2, CDKN1A, CEP104, CEP83, CERCAM, CES3, CFAP144, CFAP99, CHGA, CHRNA3,
CHRNB1, CHSY3, CLGN, CNTN3, COLGALT1, COLQ, COMMD3, COPZ2, COX6B2, CPLX4, CPPED1, CR2, CRHBP, CRIP1, CRYBA1, CRYGB, CSGALNACT1, CSK, CTSF, CUL9, CXCL17, CYB5R4, CYGB, CYP2C18, DAGLA,
DBP, DCAF12L1, DCAKD, DCDC2C, DCHS2, DCLK3, DDX47, DEPTOR, DIO1, DNAJC12, DND1, DRC10, DRP2, DUSP2, ECE1, EFCAB7, EFNA1, EGFL6, EIF3D, ELMO3, EMC8, ENPP4, ERI2, ESPN, ESRP2,
F11, F2RL1, FAAH, FAAP100, FAM131B, FAM241A, FBLN5, FBXL22, FBXO31, FBXO43, FBXW12, FGF20, FGF4, FJX1, FMO5, FNDC3A, FOXN4, FSTL3, FTCD, GADD45B, GAL3ST1, GAL3ST4, GAS7, GASK1B, GCDH,
GDA, GDNF, GDPD2, GHDC, GHR, GLI4, GNA12, GNAT2, GNG3, GPHA2, GPR157, GPR20, GPR75-ASB3, GSTK1, GYPE, H2AC13, H2AC4, H2BC14, HAUS8, HIVEP3, HPSE, HRG, HS3ST1, HSD11B1, HSD11B1L,
HTR1D, ICAM5, IFI35, IFIH1, IGFBP6, IKZF1, IL6R, ILDR1, INPP4B, INPP5J, INSYN2B, INTS1, IQCE, IRF6, IRF9, IRX3, ITGA10, ITLN2, KCNIP2, KCNK13, KCNK7, KCNMB2, KCNN4, KCNV2, KCP,
KDM3A, KIF25, KIFC2, KLF5, KLHDC7A, KLHDC8A, KLHL17, KLK10, KREMEN1, KRIT1, KRT86, KRTAP13-4, LHX8, LIMS2, LIN28A, LIN7B, LIPE, LIPK, LMF2, LNX1, LPGAT1, LRIT1, LRRC23, LRRC49, LRRC7,
LSM11, LTN1, LYG1, MACROH2A2, MAMDC4, MAP3K5, MAP3K8, MAP4K2, MARCHF11, MARCHF9, MASP1, MATCAP2, MCF2, MCMBP, MEGF6, METTL25B, MGAT5B, MICB, MICOS10-NBL1, MMP24, MMS22L, MOGAT3, MRPL54, MSC, MUC16,
MYH7B, MYLK3, MYO15A, NBPF19, NCR3LG1, NDEL1, NDST1, NDST3, NDUFAF2, NFKB2, NGLY1, NKPD1, NLRP10, NONO, NOP14, NOS2, NOXA1, NPLOC4, NPY5R, NR1D1, NR4A1, NRIP3, NT5C, NTMT2, NUDT19,
NXN, NXPH1, OCA2, OPRM1, OR1D2, OR2H2, OR4D1, OR6A2, OTOG, OVGP1, OVOL1, OXTR, P2RY11, PABPC4L, PAFAH2, PALB2, PATJ, PBLD, PCDH19, PCDHA4, PCDHA6, PCDHB9, PCDHGB6, PCED1A, PCGF1,
PDE1A, PEMT, PEX11A, PEX39, PGAP3, PGBD2, PHYHD1, PIWIL4, PJVK, PKD2L2, PKHD1, PLA2G3, PLA2G7, PLAGL1, PLCL2, PLEKHG4, PLIN5, PLLP, PLPP2, PLPPR4, PMEPA1, PNCK, PNMA6A, POMC, PON1,
POU1F1, PPP1R36, PPP2R2C, PRPH2, PRR22, PRSS35, PSMB5, PSMC4, PSTPIP1, PTPN3, PTPRK, PYGM, PYROXD2, R3HCC1, RAI1, RAI2, RAMACL, RAP1GAP, RBM6, RBP2, RIBC2, RIMS1, RMI1, RNASE4, RPA2,
RPH3AL, RSPH4A, RTL6, RTN1, S1PR5, SAMD15, SCAF4, SCIMP, SDR42E2, SELENOM, SELENOP, SEMA3B, SEPTIN4, SERPINA5, SGCA, SGCD, SGIP1, SHISA4, SIGLEC10, SLA, SLC1A4, SLC22A2, SLC22A6, SLC25A20, SLC2A8,
SLC2A9, SLC30A10, SLC35F4, SLC45A1, SLC52A1, SLC7A14, SLCO6A1, SMAD9, SMC1B, SMIM3, SNAI3, SNCG, SOX21, SPACA9, SPATA2, SPATA24, SPDYE18, SPIN2A, SPOCD1, SPRYD3, SPTLC1, SRPX, STK11IP, STON2, STPG4,
STUM, STXBP6, SULT1C2, SULT1C4, SUN2, SUSD4, SYDE1, SYNPO, TANK, TCTN2, TDRD1, TDRD5, TENT5D, TESK1, TEX29, TGFBI, TGFBR3L, THAP9, TIAM1, TIGD7, TIMM9, TINCR, TM6SF2, TMCC2, TMED6,
TMEM151A, TMEM170B, TMEM272, TMEM33, TMEM41B, TMEM82, TMEM86B, TMSB15C, TNFRSF10C, TNMD, TNRC18, TOR2A, TPGS1, TRIM73, TRPC3, TSNAXIP1, TSSK6, TTC6, TUT1, ULK3, UPK3BL2, UQCRHL, VASH1, VEGFD, VIPR1,
VPS26A, VPS37D, VSNL1, WDR5B, WDR88, WFDC1, WFDC10B, WNT5B, XRCC3, ZBED4, ZBTB26, ZFC3H1, ZFP57, ZFYVE19, ZHX3, ZIC1, ZNF157, ZNF177, ZNF225, ZNF25, ZNF324, ZNF443, ZNF469, ZNF518B, ZNF543,
ZNF578, ZNF641, ZNF665, ZNF699, ZNF723, ZNF730, ZNF783, ZNF816, ZNF860, ZNF879, ZSCAN20, ZSWIM1, ZXDB

Silenced gene: PRIM2
